# BRD-K49328571_dasatinib_HCC515_24_h_1.11_um

Organism: Homo sapiens
Source: Harmonizome dataset LINCS L1000 CMAP Signatures of Differentially Expressed Genes for Small Molecules
Set type: small molecule perturbation
Association: gene-small molecule associations by differential expression of gene following small molecule perturbation
Measurement: gene expression by L1000 assay

Increased expression (314):
1060P11.3, ADD3, AFF1, AGR2, AGT, AGTR1, AKR1B10, AKR1C1, AKR1C2, AKR1C3, AKR7A2, ALDH1A1, ALDH5A1, AMACR, ANKRD6, ANXA4, APOA1, APOA2, APOD, ASAH1, ASCL1, ASS1, ATM, ATP2B1, ATP6V0E1,
ATP9A, AUH, BAD, BAMBI, BCAS3, BCL3, BCL6, BEX1, BEX3, BEX4, BPIFA1, BSDC1, BTG1, C1orf54, C1RL, C1S, C3, C4BPA, C5, CA12, CAMK2N1, CAPN1, CARMIL1, CASP7, CAT,
CCL18, CCL20, CD36, CD44, CD46, CD59, CEACAM6, CEBPD, CES1, CFB, CFD, CFI, CIRBP, CLDN7, CLU, COL1A1, COX7C, CP, CPD, CPNE3, CPS1, CTH, CTSA, CTSB, CTSD,
CTSH, CTTN, CXCL5, CYB561, CYB5A, CYBA, CYP4B1, DACH1, DAPK1, DDC, DDR2, DDX17, DEFB1, DHCR24, DLG5, DLK1, DNAJC12, DPP4, DSP, EFHC1, EFNA1, EGFL6, ENPP1, EPHX1, ERBB2,
ERMP1, ETNK1, F13A1, F5, FAM117A, FCGBP, FGA, FGB, FGFR4, FGG, FGL1, FMO5, FN1, FOXO4, FPGS, FTH1, FXYD2, FXYD3, GABARAPL1, GALNT7, GAS1, GCNT3, GLRX, GLUL, GOLGA8A,
GOLGB1, GPATCH8, GPC3, GPNMB, GPX2, GRN, GSN, GSTM3, GUSBP3, H2AC6, H2BC5, HAL, HCAR3, HDLBP, HGD, HLA-DQA1, HMGCS1, HMOX1, HPGD, HSP90B1, HSPA1A, IDS, IDUA, IFITM1, IFITM3,
IGFBP1, IGFBP2, IKBKE, IMPA2, ISYNA1, KCNJ15, KDM3A, KLHL24, KRT7, KYNU, LAMP2, LCN2, LDLR, LGALS3BP, LITAF, LOC100272216, LPGAT1, LY96, MAGEA3, MAGED1, MAN1A1, MAOA, MAP3K8, MAP7, MAPT,
MARCHF8, ME1, METRN, MLPH, MME, MSMB, MSMO1, MUC1, MUC4, MUC5B, MVP, MYO6, NEAT1, NEBL, NFE2L1, NFIL3, NID2, NNMT, NOTCH1, NPIPB3, NQO1, NRCAM, NTS, NUPR1, OAS1,
OAT, OBSL1, ORAI3, PAEP, PAM, PAPSS2, PBXIP1, PCP4, PCSK6, PDCD4, PDGFD, PDZK1IP1, PEG3, PENK, PERP, PGD, PIK3C2B, PLAAT4, PLCB1, PLEKHB1, PLTP, PLXNB2, PON2, PPL, PROM1,
PROS1, PSAT1, PTP4A1, PXDN, PYCARD, QPCT, QPRT, RAB13, RABAC1, RARRES1, RBM47, RCN1, RGL2, RNF44, ROBO1, RPL31, RPS4Y1, RSRP1, S100A14, S100A8, S100P, SAT1, SCD, SCG5, SCGB2A2,
SCNN1A, SCPEP1, SEL1L3, SELENBP1, SELENOP, SERPINA1, SERPINA3, SERPINB3, SERPINF1, SFTPB, SGK1, SIDT2, SLC19A2, SLC2A10, SLC4A4, SLC6A14, SLPI, SNHG14, SOD2, SPATA20, SPINK1, SPON2, SPP1, SPRED2, SRPX,
STAT3, STC2, STOM, SULT1A1, TACSTD2, TAPBP, TCEAL4, TCIM, TCN1, TF, TFF1, TKT, TM7SF2, TNFSF10, TOX3, TPD52L1, TPP1, TRAK2, TRIM16, TSPAN1, TSPAN8, TTC39A, TUG1, TUSC3, TXNIP,
TXNL4B, TXNRD1, UGDH, VAT1, VDAC1, VNN1, VTCN1, WDR19, WDTC1, WIPI1, XBP1, XIST, ZNF331, ZNF91

Decreased expression (252):
TIAM1 CTNNAL1 GINS1 FZD7 MGLL SAMD4A VRK1 CDH2 FGFR3 CADM1 COL9A3 PKP1 CCNF CAVIN1 FOS TFDP1 EPHB2 SLCO4A1 PLAT DIO2 PAQR4 CYP1B1 SGCB LGALS1 NT5E
ENC1 CCNA2 OLFM1 DBF4 AXIN1 NRIP1 GALNT3 COL3A1 KLF4 HK1 PLAUR ADI1 DNAJC9 CKLF STK17A TGFA DNMBP MGP CYTH1 CDC6 FXYD6 POLR2I DUSP7 PHLDA2 FBXL12
PBK ARL4C POSTN CXCL14 PHLDA1 SPRY2 CD9 NFE2L3 LOX NREP FOSL1 TPM1 FXYD5 AXL ALDH1A2 IER3 DEGS1 CCN1 EIF5 PRSS3 DTL FAM3C GBP1 DLC1 MT1E
CALM1 MT1H RTN1 CD70 SPARC RGCC CDCA4 PLAC8 CEP55 MPZL2 MRPL19 SPRY4 KHDRBS3 SMAD7 LMO4 H3-3B VSNL1 MYBL1 NEK2 CCN2 MAFF TNC EPHA2 HBEGF SKP2
STX1A POLE2 EZH2 TDP1 PTN HACD1 ANP32E DUSP4 SLC16A1 RRAGD GPRC5A MYBL2 SLC35F2 SPOCK1 GLIPR1 RGS5 TFRC EIF5A CXCL12 HEPH SFRP1 GEM COTL1 RPIA PLOD2
ME2 SERPINE2 HPRT1 TRIM2 WSB2 KIF11 CDK1 MCM10 KCNN4 NFIB DIPK1A PRKCH EFEMP1 BTG3 MT1M PDLIM1 SDHB CTNND1 COL4A2 AREG TUBA4A RPP25 LEF1 MLLT11 MAD2L1
SOX9 NCAM1 BCAT1 PHB2 KIF14 TMEM158 PTGER4 HLA-DQB1 CKS1B CDC42 CDC25A PNMA2 TFAP2B ZFPM2 KCTD12 PTK2 SLC37A4 SDC2 CCL2 EGR2 THBS1 EGFR LMCD1 CXCR4 PDGFRA
ALDH1A3 PSPH SATB2 EMP1 MMP12 ETS2 RRM2 CD83 PMP22 CALML5 SOX17 PDLIM3 BIRC5 DMD BUB1 COL11A1 CHIC2 WNT5A HES1 GPM6B MELK GINS2 WEE1 CENPU EBNA1BP2
G0S2 LIMCH1 IGF2BP3 EPHA3 CDC42EP3 TMPO IGFBP5 MALL CNN3 UPP1 DUSP6 SMS HIRA FABP7 FGFR2 NPTX1 GREM1 JUN HSPD1 FSTL1 AGPAT5 INHBA PNP CTSZ GAL
HILPDA RAD51AP1 FKBP14 H2BC8 EPB41L2 FABP5 PSD3 ANXA3 TM4SF1 RFC3 CCNE2 IL32 MDK TNS3 TGFBI NES SLC43A3 TOP2A AP1S2 NMU FOXD1 LTF SSBP2 COL5A1 PLEK2
IGFBP3 CCND1
